# clorsulon

Organism: Homo sapiens
Source: DSigDB
Evidence: expression signature from Connectivity Map microarrays

Down in PC3 cells (11):
DCAF7, LOC100653061, ATM, ATP8B1, SPATS2L, GINS4, GUSBP9, GNL3L, ZNF652, GUSBP3, ZNF264

Up in PC3 cells (9):
- APP (amyloid beta precursor protein)
- TAF15 (TATA-box binding protein associated factor 15)
- AP2B1 (adaptor related protein complex 2 subunit beta 1)
- RAD23B (RAD23 nucleotide excision repair protein B)
- CTSZ (cathepsin Z)
- PIP5K1A (phosphatidylinositol-4-phosphate 5-kinase type 1 alpha)
- RCC1 (regulator of chromosome condensation 1)
- COL6A1 (collagen type VI alpha 1 chain)
- SCAMP1 (secretory carrier membrane protein 1)
